Organism: Homo sapiens
Source: Harmonizome dataset LINCS L1000 CMAP CRISPR Knockout Consensus Signatures
Set type: gene perturbation
Association: gene-gene associations by differential expression of gene A following perturbation of gene B
Measurement: gene expression by L1000 assay

Increased expression (249):
RPS4Y1, TSPYL5, KRT19, MAGEA3, CYP4B1, SLC39A4, PUF60, HSPA1A, UCP2, VLDLR, GCH1, WFDC2, IGFBP4, DLK1, GNAS, SCUBE2, FGG, POSTN, POLG2, ESR1, OSR2, KDM5D, ANK2, DCLK1, SRPX,
LAPTM4B, MAGEA12, LBH, SCGB2A1, DEPTOR, OLFML3, EPHX1, PEG10, TFPI2, IER5, COL11A1, STC1, CDH1, TACSTD2, GPRC5A, GADD45A, EEF1D, HSPH1, RFTN1, EPCAM, EIF1AY, CALB1, CRIP1, TFRC, DACT1,
PRAME, GPM6B, PIK3R1, MAMLD1, RGS4, CMAHP, FGB, MAPK13, ZBTB10, DKK1, PPIF, HOMER1, ALCAM, ADCY7, MUC16, ANO1, NOAZFP, DDX3Y, BAG2, FGF13, FABP4, COL21A1, PAX5, PTGIS, EYA2,
SYNE3, SGCE, CIAPIN1, ISL1, AGO3, IFT25, IRX5, SLPI, CHCHD7, MDK, CCDC6, SLC27A3, SCNN1A, PNMA8A, SLC30A1, ATP5F1E, GREB1, HGD, GABRP, CNN1, DPYSL2, TIMM9, SLC27A6, AGO2, PLXNC1,
QPRT, ACTA2, CD200, IL6, SNX11, DIP2C, PTDSS1, HSPA6, CHD7, COCH, THSD7A, COL14A1, AEBP1, CYP2B6, RRAS2, WIF1, LMCD1, GALC, MARCKSL1, NRIP1, MARCKS, HSPA2, CAPN6, COL6A1, ENTREP1,
TNFAIP3, CRABP1, HMGN3, STC2, CACYBP, CFD, MT1X, CDKN1A, WASL, PDE1A, FGFR1, CPM, TGFA, PLAAT3, DDIT3, CFAP20, GEM, CYBA, CCL21, RHOF, TRAF4, SYNGR3, ARPC1B, PDGFRA, NGRN,
CHST15, AQP3, TCF7L1, BACH2, GAPDH, PCTP, HSPA12A, SLC19A2, LYN, USP7, UBFD1, ALDH1A1, PDZRN3, PRKCA, THBS2, STK10, G0S2, ATP5MJ, EGR1, NOP16, ODC1, RUNX3, TAC1, DNAJC6, HAND2-AS1,
SERPINA1, SMS, SCGB1D2, PAEP, LEFTY1, SEC61G, UXT, SNAPC1, SMURF2, S100P, SPIB, ZC2HC1A, COX6C, RNF139, TOX, CSTA, USP13, SOX17, SCAF8, RRAD, EVL, PLCXD1, CEMIP2, PPP1R13B, VTCN1,
ESRP1, DIMT1, EPB41L4B, SPINT2, RARA, MLPH, TBC1D31, PELI1, PPM1H, PYCARD, SORL1, PLA1A, GPX7, PROM1, DCP2, MYO1B, PMAIP1, KHDRBS3, MYH11, H2BC5, PIR, CHORDC1, ZNF423, MYB, FKBP1B,
CD79B, HDAC9, NKX2-1, SERINC5, ANKRD28, MOAP1, E2F5, CHFR, ZNF232, RABGAP1L, PFN2, SLC25A38, WWOX, SMPDL3A, TGIF2, MBNL1, PIGA, RIMBP2, GCHFR, SCRIB, RBPMS, DCX, CAPN1, GREM1

Decreased expression (249):
XIC, SNCA, CHI3L1, CA2, TSPAN8, DNAJA3, SLC6A8, SIRT3, TFPI, GBP1, ID4, IFI44L, IFI6, S100A9, CXCR4, ITGA6, CXCL10, PLA2G2A, EMP3, AZGP1, SOX9, SEPTIN10, IFI44, RNF128, CXCL11,
SELENOP, PLBD1, BEX3, PDZK1IP1, CDC25B, MMP9, TNFAIP6, LYZ, ARHGEF12, CEACAM6, COLEC12, PRDX2, CLC, MAFB, CPVL, P4HTM, CHST2, HBD, CLCN3, CEACAM5, FBN2, HMG20B, LIMA1, OPHN1, LGALS4,
XAF1, TMEM158, RNASE3, CXCL9, MEX3D, FSTL1, DAPK1, PGGHG, ADAT1, ZNF91, OAS1, TNFSF10, NRGN, S100A8, TIMP3, SPON2, SLC1A1, PCK1, TMEM230, ELANE, IFRD2, TACC1, PAX6, IFIT3, DMBT1,
KRT17, CD164, GBP2, NDRG1, NCAPD2, CASP10, RXRA, ITGB2, IDO1, VIM, SERPINB5, DEFA4, P3H2, ZBTB20, LST1, NPM3, CAMK2N1, NCAPG2, AZU1, TCEAL9, BSG, VAMP3, MNDA, OAS3, ADIRF,
SOD2, PGAM1, MBNL2, NEAT1, CREB3L2, FUT1, IFIT1, KCNN4, GPR37, DDX60, DKK3, CYP3A5, IVNS1ABP, GLCE, MAP2K5, CSRP3, NQO2, SLC25A37, MMP7, SLC16A1, CASP1, KDM3A, PRUNE2, LOXL2, RNASE6,
UBE3C, USP18, WNT5A, TCN1, RSAD2, DEPP1, ELK3, PLCB3, GJA1, RGS1, PFKM, JADE2, LAMP2, PXDN, CPE, CYBB, ACP6, TNNI2, FPR1, MX1, ASPM, CENPE, SLC37A4, PI3, MANSC1,
TRAPPC3, BTN3A1, FST, MICU2, CCDC92, BPI, CTSS, CLEC5A, IL32, KRT20, FBN1, IFI16, MYL11, KIF5B, MYBPC1, P4HB, MN1, CALD1, TFAP2A, GLG1, CD2, ETHE1, TMSB15A, CTSG, SLN,
OAS2, COG5, HERC5, GIMAP4, ASF1B, BCL11B, PIEZO1, RAD23B, CDS1, EIF1AX, TNFRSF12A, C1R, SMC1A, GAS1, CIAO3, ATP11B, JCHAIN, BTN3A3, NDUFA9, COPS7A, ADAM9, CGA, SIRPA, VNN1, MX2,
ZDHHC6, MS4A3, MBOAT7, NTS, BST2, CREBL2, GMPR, FSD1, ATP9A, RNASE2, QTRT1, F2R, CD300A, CA9, FGR, APOL2, TOX3, HLA-C, ENO2, CLCA1, HOPX, TFF1, TARP, CDCA3, CDH4,
TAL1, ZKSCAN1, FOXF1, GSTP1, WASF2, GLO1, TPM4, VCL, SLC4A4, KIF1B, GRAMD1C, ST18, BPGM, GNG10, MMP3, RAB13, SH3BGRL, IL7R, LAMA4, COXFA4L2, DNPH1, MPP1, NFE2L3, NKX3-1

Gene list: TRIP10
thyroid hormone receptor interactor 10.  (NCBI Entrez Gene Database, 9322)
Link: https://ncbi.nlm.nih.gov/gene/9322
